Gene list: Analysis Contextual Fear Conditioning GSE63412 2
Species: Mus musculus
Database: Enrichr library RNAseq Automatic GEO Signatures Mouse
Study: GSE63412
Set type: genes differentially expressed between conditions of a GEO RNA-seq study

Up-regulated or higher (250):
3110001I22RIK, 4930579G24Rik, 4933416E14Rik, 5930422O12Rik, 9430038I01Rik, Abca4, Adam4, Adipor2, Adm, Amh, Apold1, Aqp1, Arid5a, Arl4d, Arrdc4, Aste1, Atf3, Atp8b3, Atp8b4, Avil, Bambi, Bhmt, Btg2, Capn11, Catsperg2,
Cbx2, Ccdc117, Ccdc38, Ccdc60, Ccn1, Cct8l1, Cd59b, Cdk20, Cdk3, Cenpe, Ch25h, Ciart, Clic6, Clk4, Clp1, Col4a4, Col9a3, Coq10b, Crybb3, Csrnp1, Csrnp2, Cstad, Cpn1, Cyp51, Ddit4,
Depp1, Dll4, Dlx5, Dmpk, Dnah10, Dnah17, Dnajb1, Dnajb5, Dnase1l2, Dnd1, Duox2, Dusp1, Dusp5, Ecrg4, Efhc1, Egfl8, Egr1, Egr2, Egr4, Lbp, Eomes, Errfi1, Fam117a, Fap, Fndc8,
Folr1, Fos, Fosb, Frat2, Gadd45b, Gadd45g, Gan, Gch1, Gchfr, Gdf5, Gfpt2, Gfy, Gimap6, Gm11839, Gm12693, Gm12854, Gm14648, Gm15539, Gm21680, Gm21992, Gm2830, Gm4994, Gm5934, Gm6560, Gm9385,
Gm9978, Gnpnat1, Hsd17b1, Hsd3b2, Hsf2bp, Ier2, Il10ra, Inmt, Insig1, Irf2bp2, Irf9, Ism2, Itpripl1, Junb, Kcne2, Kcnj13, Khdc3, Kirrel2, Klf2, Krt15, Krt18, Krt79, Krt8, Kti12, Lat,
Lhb, Lmx1a, Loxl1, Lrriq3, Map2k3, Map3k14, Mcl1, Med20, Mfrp, Midn, Misp, Mknk2, Msantd1, Msx1, Nab2, Nfil3, Nfkbia, Nlrp9c, Arc, Npas4, Nr4a1, Nrarp, Nup50, Oca2, Or10ad1c,
Otx1, Otx2, Ovca2, P2ry2, Pabpc1l, Pard6b, Pecr, Per1, Phf13, Pim3, Pla2g2c, Plaur, Plekhd1, Plekhf1, Plk3, Polr3e, Postn, Ppp1r3c, Prr32, Ptchd4, Ptger2, Pvr, Rab20, Rara, Rasl11a,
Rasl11b, Rassf1, Rbm15, Rbm3, Rcvrn, Rdh5, Rilp, Sall4, Scx, Sertad1, Sertad3, Sgk1, Siah2, Sik1, Slc16a1, Slc22a13b, Slc39a4, Slc4a5, Slc6a18, Smim5, Snip1, Sox8, Spr-ps1, Stac3, Steap1,
Stk33, Stk40, Swt1, Syne4, Taf5, Tbc1d2, Tbx6, Tcim, Tectb, Tent5a, Th, Tincr, Tiparp, Tm6sf2, Tmbim7, Tmem252, Tmod4, Tnfrsf25, Tnip3, Tob2, Top3a, Trib1, Trim71, Tsc22d3, Tspan33,
Tstd1, Ttr, Tuba1c, Txnip, Unc119b, Wfdc17, Wfikkn1, Wfikkn2, Wnt11, Zfp1007, Zfp35, Zfp418, Zfp503, Zfp560, Zfp607a, Zfp658, Zfp667, Zfp87, Zfp873, Zfp874b, Zfp953, Zfp954, Zglp1, Zscan20, Zswim3

Down-regulated or lower (250):
Txlnb, Msl3l2, Sox18, Gm11879, Ccrl2, Adgre5, Gm12397, AA414768, Krt12, Snx14, Ccdc17, Ano7, Clstn1, Fundc2b, Fstl1, Socs3, Edn1, A230052G05Rik, Myo1f, Kcnc4, Gm15821, Cbln4, Gm17081, Spmip11, Cxcl10,
Mks1, Tle2, Kif14, Parp3, Moap1, Arpp21, Gm13255, Ogdhl, Trhr2, Slc16a5, Trpc2, Gm13302, Gm18190, Rab27a, Naip5, Rhbdl3, Oxtr, Gm19026, Scn4b, Chrnb3, Stat1, Gm3629, Gm17509, Lamtor3l, Heyl,
Tll2, Cavin4, Amd2, Il1a, Trib3, Zfp36l2, Sstr2, Hoxd9, Tgm3, Csf3r, Brinp2, Apol7b, Rhoj, Tifab, Tnfrsf13b, Gpr6, Lgi4, Plxnd1, Pou2f3, A930009A15Rik, 9030612E09Rik, Gjd4, Calcb, AI182371, TCTE3,
N4bp2l1, Plcb2, Spata31f1d, Gpr183, Esf1, Map10, Wdr5b, Sox7, GM9817, Zp2, Bbs12, Dmp1, 4930426L09Rik, Cdh20, Rhag, Gm43720, Gm10600, A130051J06Rik, Adamts15, Stox1, Tjp2, Gm5493, Mip, Slc22a3, Syk,
A830005F24Rik, Pdzd7, Gli1, Gm9958, Slfn8, Adgrg6, Kcnh8, Mstn, Ankrd34c, Mageb3, Cmpk2, Cfap58, Gm20695, Bmp3, Gm6206, Nemp2, Gm14117, Plch1, Tspyl3, Gm7890, Lrrc3, Tmem79, Ptger3, Tpsg1, Gpr17,
A930011G23Rik, Sfrp2, Col24a1, Tlr7, Pzp2, Irgm2, Cspg4, Akr1c14, Trim5, AA413626, Gm5859, Prag1, Tacr3, Gm20878, Cav1, Tmem164, Gm13325, Adgrg2, AY074887, Ticam1, Akap12, Vipr2, Pim1, Tnn, Ccl24,
Rasal3, Lyve1, Synpo2, Gm3055, Sec14l3, Gm38941, Nxpe2, Gbp6, Dclk3, Gm9800, Sowahb, Fam217b, Fzd8, Snx25, Col28a1, Lrrc55, Drd1, Pdia4, Chst3, Kif18b, Srbd1, Atg4a, Sgpp2, Bdkrb2, Gm13301,
Tlr5, Cep55, A930033H14Rik, Tbx3, Ccsap, P2ry13, Fgf23, Kif18a, Gm2163, Cenpu, F2rl1, Gm5124, Omg, Eme1, B3gnt3, Ckap2l, Dmrt2, Ccr10, Gm10570, Tmem190, Nuak1, Tmem44, Lgi2, Nanog, Il12rb2,
Lcp2, Gm3558, Cyp26b1, Cdr1, Gm8281, Gm10052, Chp2, Cept1, Pth2r, Gm5466, Cdh17, Dync1li1, Stat5a, Reg1, Pla2r1, Lypd5, Spata31f1b, Ascl1, Zfp273, Dctd, Gm3752, Jrk, H3c13, Slc60a2a, Acot11,
Foxq1, Lcmt2, Arl11, Colgalt2, Tbx20, Fbxo24, Fhod3, Gbp3, Olig2, Osbpl1a, Gemin4, Gsg1l, Rsad2, Gpr139, Trim14, Tdp1, Inpp5d, Samd10, Hpse, Foxn1, Cnga4, Gsdma2, Gm10447, Snai1, Sgsm1
